Organism: Homo sapiens
Source: Enrichr library LINCS L1000 Chem Pert
Set type: genes differentially expressed after treatment with a drug or compound
Resource: https://clue.io/

Up-regulated or higher (144):
- AARS1 (alanyl-tRNA synthetase 1)
- ABHD4 (abhydrolase domain containing 4, N-acyl phospholipase B)
- ACAT2 (acetyl-CoA acetyltransferase 2)
- AKR1C1 (aldo-keto reductase family 1 member C1)
- AKR1C2 (aldo-keto reductase family 1 member C2)
- AKR1C3 (aldo-keto reductase family 1 member C3)
- ALDH3A2 (aldehyde dehydrogenase 3 family member A2)
- ALDOC (aldolase, fructose-bisphosphate C)
- ANKRD36B (ankyrin repeat domain 36B)
- ARL4A (ARF like GTPase 4A)
- ARL8B (ARF like GTPase 8B)
- ASAH1 (N-acylsphingosine amidohydrolase 1)
- ASNS (asparagine synthetase (glutamine-hydrolyzing))
- ASS1 (argininosuccinate synthase 1)
- ATF3 (activating transcription factor 3)
- ATF4 (activating transcription factor 4)
- BLVRB (biliverdin reductase B)
- C14orf132 (chromosome 14 open reading frame 132)
- CADM1 (cell adhesion molecule 1)
- CBS (cystathionine beta-synthase)
- CDK5RAP3 (CDK5 regulatory subunit associated protein 3)
- CDKN1C (cyclin dependent kinase inhibitor 1C)
- CES1 (carboxylesterase 1)
- CFD (complement factor D)
- CHI3L1 (chitinase 3 like 1)
- CLN3 (CLN3 lysosomal/endosomal transmembrane protein, battenin)
- CRABP1 (cellular retinoic acid binding protein 1)
- CREG1 (cellular repressor of E1A stimulated genes 1)
- CRP (C-reactive protein)
- CSRP2 (cysteine and glycine rich protein 2)
- CTH (cystathionine gamma-lyase)
- CTSA (cathepsin A)
- CYP51A1 (cytochrome P450 family 51 subfamily A member 1)
- DACT1 (dishevelled binding antagonist of beta catenin 1)
- DDIT3 (DNA damage inducible transcript 3)
- DHCR7 (7-dehydrocholesterol reductase)
- DHRS7 (dehydrogenase/reductase 7)
- DNAJB1 (DnaJ heat shock protein family (Hsp40) member B1)
- DUSP3 (dual specificity phosphatase 3)
- EPHX1 (epoxide hydrolase 1)
- ERG28 (ergosterol biosynthesis 28 homolog)
- FADS1 (fatty acid desaturase 1)
- FAM117A (family with sequence similarity 117 member A)
- FAM171A1 (family with sequence similarity 171 member A1)
- FMOD (fibromodulin)
- FOXO4 (forkhead box O4)
- FTH1 (ferritin heavy chain 1)
- GAA (alpha glucosidase)
- GABARAPL1 (GABA type A receptor associated protein like 1)
- GBA1LP (glucosylceramidase beta 1 like, pseudogene)
- GLA (galactosidase alpha)
- GLRX (glutaredoxin)
- GNPDA1 (glucosamine-6-phosphate deaminase 1)
- GNS (glucosamine (N-acetyl)-6-sulfatase)
- GOLGA8H (golgin A8 family member H)
- GPNMB (glycoprotein nmb)
- GRN (granulin precursor)
- GSDMB (gasdermin B)
- GULP1 (GULP PTB domain containing engulfment adaptor 1)
- HLA-DMA (major histocompatibility complex, class II, DM alpha)
- HLA-DQA1 (major histocompatibility complex, class II, DQ alpha 1)
- HMGCR (3-hydroxy-3-methylglutaryl-CoA reductase)
- HMGCS1 (3-hydroxy-3-methylglutaryl-CoA synthase 1)
- HMOX1 (heme oxygenase 1)
- HOXC10 (homeobox C10)
- HS1BP3 (HCLS1 binding protein 3)
- HSD17B7 (hydroxysteroid 17-beta dehydrogenase 7)
- HSPA1A (heat shock protein family A (Hsp70) member 1A)
- HSPA6 (heat shock protein family A (Hsp70) member 6)
- HSPB8 (heat shock protein family B (small) member 8)
- HTATIP2 (HIV-1 Tat interactive protein 2)
- IDH1 (isocitrate dehydrogenase (NADP(+)) 1)
- IFRD1 (interferon related developmental regulator 1)
- IL17RB (interleukin 17 receptor B)
- INHBE (inhibin subunit beta E)
- INSIG1 (insulin induced gene 1)
- KLHL24 (kelch like family member 24)
- KYNU (kynureninase)
- LAMP2 (lysosome associated membrane protein 2)
- LDLR (low density lipoprotein receptor)
- LOC220594
- MAF (MAF bZIP transcription factor)
- MAN1A1 (mannosidase alpha class 1A member 1)
- MAP1LC3B (microtubule associated protein 1 light chain 3 beta)
- MCOLN1 (mucolipin TRP cation channel 1)
- ME1 (malic enzyme 1)
- MLLT11 (MLLT11 transcription factor 7 cofactor)
- MOSPD1 (motile sperm domain containing 1)
- MSMO1 (methylsterol monooxygenase 1)
- MXI1 (MAX interactor 1, dimerization protein)
- N4BP2L1 (NEDD4 binding protein 2 like 1)
- NBPF10 (NBPF member 10)
- NCF2 (neutrophil cytosolic factor 2)
- NEAT1 (nuclear paraspeckle assembly transcript 1)
- NEU1 (neuraminidase 1)
- NPC1 (NPC intracellular cholesterol transporter 1)
- NPC2 (NPC intracellular cholesterol transporter 2)
- NQO1 (NAD(P)H quinone dehydrogenase 1)
- NUPR1 (nuclear protein 1, transcriptional regulator)
- OPN3 (opsin 3)
- PAN2 (poly(A) specific ribonuclease subunit PAN2)
- PAPSS2 (3'-phosphoadenosine 5'-phosphosulfate synthase 2)
- PHF20 (PHD finger protein 20)
- PHGDH (phosphoglycerate dehydrogenase)
- PLCB4 (phospholipase C beta 4)
- PNPLA3 (patatin like domain 3, 1-acylglycerol-3-phosphate O-acyltransferase)
- PRAME (PRAME nuclear receptor transcriptional regulator)
- PTPN2 (protein tyrosine phosphatase non-receptor type 2)
- QPRT (quinolinate phosphoribosyltransferase)
- RAB11FIP1 (RAB11 family interacting protein 1)
- RAB29 (RAB29, member RAS oncogene family)
- RAD9A (RAD9 checkpoint clamp component A)
- RHOQ (ras homolog family member Q)
- RNMT (RNA guanine-7 methyltransferase)
- RPL31 (ribosomal protein L31)
- RRAGD (Ras related GTP binding D)
- RTN3 (reticulon 3)
- SCD (stearoyl-CoA desaturase)
- SERINC5 (serine incorporator 5)
- SHFL (shiftless antiviral inhibitor of ribosomal frameshifting)
- SLC1A4 (solute carrier family 1 member 4)
- SLC3A2 (solute carrier family 3 member 2)
- SLC7A11 (solute carrier family 7 member 11)
- SLC7A8 (solute carrier family 7 member 8)
- SMCO4 (single-pass membrane protein with coiled-coil domains 4)
- SMIM7 (small integral membrane protein 7)
- SNHG32 (small nucleolar RNA host gene 32)
- SPINK1 (serine peptidase inhibitor Kazal type 1)
- SPR (sepiapterin reductase)
- SQLE (squalene epoxidase)
- SQSTM1 (sequestosome 1)
- STX3 (syntaxin 3)
- SULT1A1 (sulfotransferase family 1A member 1)
- TBL1X (transducin beta like 1 X-linked)
- TGFBR3 (transforming growth factor beta receptor 3)
- TMEM97 (transmembrane protein 97)
- TPP1 (tripeptidyl peptidase 1)
- TRIB3 (tribbles pseudokinase 3)
- TXNRD1 (thioredoxin reductase 1)
- UAP1L1 (UDP-N-acetylglucosamine pyrophosphorylase 1 like 1)
- VAT1 (vesicle amine transport 1)
- WBP2 (WW domain binding protein 2)
- ZC3H11A (zinc finger CCCH-type containing 11A)
- ZFYVE26 (zinc finger FYVE-type containing 26)

Down-regulated or lower (131):
- ACOT9 (acyl-CoA thioesterase 9)
- ADRB2 (adrenoceptor beta 2)
- AGR2 (anterior gradient 2, protein disulphide isomerase family member)
- AKAP12 (A-kinase anchoring protein 12)
- ALDH1A3 (aldehyde dehydrogenase 1 family member A3)
- ALDH7A1 (aldehyde dehydrogenase 7 family member A1)
- ALDOA (aldolase, fructose-bisphosphate A)
- AMOTL2 (angiomotin like 2)
- ANXA3 (annexin A3)
- AREG (amphiregulin)
- ARHGAP29 (Rho GTPase activating protein 29)
- ARHGDIB (Rho GDP dissociation inhibitor beta)
- ASCC3 (activating signal cointegrator 1 complex subunit 3)
- ASPH (aspartate beta-hydroxylase)
- ATP5F1D (ATP synthase F1 subunit delta)
- BOP1 (BOP1 ribosomal biogenesis factor)
- C1QBP (complement C1q binding protein)
- CALM1 (calmodulin 1)
- CAMK2N1 (calcium/calmodulin dependent protein kinase II inhibitor 1)
- CAST (calpastatin)
- CAV1 (caveolin 1)
- CAV2 (caveolin 2)
- CAVIN2 (caveolae associated protein 2)
- CCN1 (cellular communication network factor 1)
- CCN2 (cellular communication network factor 2)
- CCNE2 (cyclin E2)
- CDC42 (cell division cycle 42)
- CEACAM6 (CEA cell adhesion molecule 6)
- CIRBP (cold inducible RNA binding protein)
- COL1A2 (collagen type I alpha 2 chain)
- COL3A1 (collagen type III alpha 1 chain)
- CRIM1 (cysteine rich transmembrane BMP regulator 1)
- CSGALNACT1 (chondroitin sulfate N-acetylgalactosaminyltransferase 1)
- CXCL1 (C-X-C motif chemokine ligand 1)
- CXCL11 (C-X-C motif chemokine ligand 11)
- DKK1 (dickkopf Wnt signaling pathway inhibitor 1)
- DKK3 (dickkopf Wnt signaling pathway inhibitor 3)
- DLC1 (DLC1 Rho GTPase activating protein)
- DPYSL2 (dihydropyrimidinase like 2)
- EIF4G1 (eukaryotic translation initiation factor 4 gamma 1)
- ELK3 (ETS transcription factor ELK3)
- EMP1 (epithelial membrane protein 1)
- ENO1 (enolase 1)
- EREG (epiregulin)
- ERO1A (endoplasmic reticulum oxidoreductase 1 alpha)
- F3 (coagulation factor III, tissue factor)
- FAM3C (FAM3 metabolism regulating signaling molecule C)
- FGFR3 (fibroblast growth factor receptor 3)
- FKBP5 (FKBP prolyl isomerase 5)
- FPGS (folylpolyglutamate synthase)
- FSTL1 (follistatin like 1)
- G0S2 (G0/G1 switch 2)
- GART (phosphoribosylglycinamide formyltransferase, phosphoribosylglycinamide synthetase, phosphoribosylaminoimidazole synthetase)
- GBP1 (guanylate binding protein 1)
- GFUS (GDP-L-fucose synthase)
- GJA1 (gap junction protein alpha 1)
- GLIPR1 (GLI pathogenesis related 1)
- GPRC5A (G protein-coupled receptor class C group 5 member A)
- GRIA2 (glutamate ionotropic receptor AMPA type subunit 2)
- HOPX (HOP homeobox)
- IGFBP7 (insulin like growth factor binding protein 7)
- IL1A (interleukin 1 alpha)
- IL1B (interleukin 1 beta)
- ITGA6 (integrin subunit alpha 6)
- KANK1 (KN motif and ankyrin repeat domains 1)
- LAMC1 (laminin subunit gamma 1)
- LIG1 (DNA ligase 1)
- LIMA1 (LIM domain and actin binding 1)
- LOXL2 (lysyl oxidase like 2)
- LYPLA1 (lysophospholipase 1)
- LYZ (lysozyme)
- MALL (mal, T cell differentiation protein like)
- MARCKS (myristoylated alanine rich protein kinase C substrate)
- MCM4 (minichromosome maintenance complex component 4)
- MGLL (monoglyceride lipase)
- MMP1 (matrix metallopeptidase 1)
- MMP10 (matrix metallopeptidase 10)
- MMP9 (matrix metallopeptidase 9)
- MRPL12 (mitochondrial ribosomal protein L12)
- MT1E (metallothionein 1E)
- MYCBP (MYC binding protein)
- MYOF (myoferlin)
- NOLC1 (nucleolar and coiled-body phosphoprotein 1)
- PAICS (phosphoribosylaminoimidazole carboxylase and phosphoribosylaminoimidazolesuccinocarboxamide synthase)
- PDE4B (phosphodiesterase 4B)
- PFKFB3 (6-phosphofructo-2-kinase/fructose-2,6-biphosphatase 3)
- PGK1 (phosphoglycerate kinase 1)
- PLAT (plasminogen activator, tissue type)
- PLAU (plasminogen activator, urokinase)
- PLOD2 (procollagen-lysine,2-oxoglutarate 5-dioxygenase 2)
- POLR2L (RNA polymerase II, I and III subunit L)
- POSTN (periostin)
- PPP3CA (protein phosphatase 3 catalytic subunit alpha)
- PRSS23 (serine protease 23)
- PXDN (peroxidasin)
- RAC2 (Rac family small GTPase 2)
- RHOH (ras homolog family member H)
- RIN2 (Ras and Rab interactor 2)
- RRM2 (ribonucleotide reductase regulatory subunit M2)
- SCEL (sciellin)
- SEPTIN2 (septin 2)
- SERPINB2 (serpin family B member 2)
- SERPINB5 (serpin family B member 5)
- SERPINE1 (serpin family E member 1)
- SLC16A3 (solute carrier family 16 member 3)
- SMAD3 (SMAD family member 3)
- SORBS3 (sorbin and SH3 domain containing 3)
- SPARC (secreted protein acidic and cysteine rich)
- SPARCL1 (SPARC like 1)
- SPP1 (secreted phosphoprotein 1)
- SPTBN1 (spectrin beta, non-erythrocytic 1)
- SRC (SRC proto-oncogene, non-receptor tyrosine kinase)
- SRI (sorcin)
- SRM (spermidine synthase)
- SRPX2 (sushi repeat containing protein X-linked 2)
- SYNCRIP (synaptotagmin binding cytoplasmic RNA interacting protein)
- TACSTD2 (tumor associated calcium signal transducer 2)
- TAGLN2 (transgelin 2)
- TCF4 (transcription factor 4)
- TFDP1 (transcription factor Dp-1)
- TFPI2 (tissue factor pathway inhibitor 2)
- TGFB1 (transforming growth factor beta 1)
- TGFBR2 (transforming growth factor beta receptor 2)
- THBS1 (thrombospondin 1)
- TM4SF1 (transmembrane 4 L six family member 1)
- TMX1 (thioredoxin related transmembrane protein 1)
- TOX3 (TOX high mobility group box family member 3)
- TSPAN1 (tetraspanin 1)
- TUBB (tubulin beta class I)
- TUBB4B (tubulin beta 4B class IVb)
- WWTR1 (WW domain containing transcription regulator 1)

Gene list: LJP006 HME1 24H-afatinib-10
